dexamethasone-255
Homo sapiens, Harmonizome dataset CMAP Signatures of Differentially Expressed Genes for Small Molecules

Set type: small molecule perturbation
Association: gene-small molecule associations by differential expression of gene following small molecule perturbation
Measurement: gene expression by microarray

Increased expression (98):
- AQP3 (aquaporin 3 (Gill blood group))
- ZNF287 (zinc finger protein 287)
- SPN (sialophorin)
- KIR3DS1 (killer cell immunoglobulin like receptor, three Ig domains and short cytoplasmic tail 1)
- RNF141 (ring finger protein 141)
- FSTL4 (follistatin like 4)
- ANXA2P3 (annexin A2 pseudogene 3)
- TMEM143 (transmembrane protein 143)
- SLC8A1 (solute carrier family 8 member A1)
- MMP17 (matrix metallopeptidase 17)
- SLC16A5 (solute carrier family 16 member 5)
- GSTCD (glutathione S-transferase C-terminal domain containing)
- ITGB1BP1 (integrin subunit beta 1 binding protein 1)
- PPP2R2B (protein phosphatase 2 regulatory subunit Bbeta)
- GRIN1 (glutamate ionotropic receptor NMDA type subunit 1)
- CHRNB2 (cholinergic receptor nicotinic beta 2 subunit)
- TSHZ2 (teashirt zinc finger homeobox 2)
- RRAS (RAS related)
- KCNJ5 (potassium inwardly rectifying channel subfamily J member 5)
- TNIK (TRAF2 and NCK interacting kinase)
- STAG3 (STAG3 cohesin complex component)
- IL15RA (interleukin 15 receptor subunit alpha)
- DNAH3 (dynein axonemal heavy chain 3)
- ADAMTS7 (ADAM metallopeptidase with thrombospondin type 1 motif 7)
- CCL13 (C-C motif chemokine ligand 13)
- FGF16 (fibroblast growth factor 16)
- TRPC1 (transient receptor potential cation channel subfamily C member 1)
- PDHA2 (pyruvate dehydrogenase E1 subunit alpha 2)
- CD19 (CD19 molecule)
- STS (steroid sulfatase)
- TMPRSS5 (transmembrane serine protease 5)
- ADISSP (adipose secreted signaling protein)
- CEACAM3 (CEA cell adhesion molecule 3)
- NR4A1 (nuclear receptor subfamily 4 group A member 1)
- SAMHD1 (SAM and HD domain containing deoxynucleoside triphosphate triphosphohydrolase 1)
- FAR2 (fatty acyl-CoA reductase 2)
- ERN2 (endoplasmic reticulum to nucleus signaling 2)
- AGXT (alanine--glyoxylate aminotransferase)
- IGFBP3 (insulin like growth factor binding protein 3)
- WNT2B (Wnt family member 2B)
- APOL3 (apolipoprotein L3)
- MTARC1 (mitochondrial amidoxime reducing component 1)
- DUS2 (dihydrouridine synthase 2)
- AGTR2 (angiotensin II receptor type 2)
- GREB1L (GREB1 like retinoic acid receptor coactivator)
- TNFRSF21 (TNF receptor superfamily member 21)
- STAB2 (stabilin 2)
- RAB3A (RAB3A, member RAS oncogene family)
- SIDT2 (SID1 transmembrane family member 2)
- BBC3 (BCL2 binding component 3)
- NUP160 (nucleoporin 160)
- FBXW10B (F-box and WD repeat domain containing 10B)
- ZSCAN32 (zinc finger and SCAN domain containing 32)
- GRIN2A (glutamate ionotropic receptor NMDA type subunit 2A)
- NCF4 (neutrophil cytosolic factor 4)
- CD3E (CD3 epsilon subunit of T-cell receptor complex)
- GOSR2 (golgi SNAP receptor complex member 2)
- AXIN1 (axin 1)
- MST1 (macrophage stimulating 1)
- PLXNB3 (plexin B3)
- AGFG2 (ArfGAP with FG repeats 2)
- TAOK2 (TAO kinase 2)
- IFT25 (intraflagellar transport 25)
- CCZ1 (CCZ1 vacuolar protein trafficking and biogenesis associated)
- SIK3 (SIK family kinase 3)
- RNF41 (ring finger protein 41)
- KLHL1 (kelch like family member 1)
- TBX5 (T-box transcription factor 5)
- IL11 (interleukin 11)
- MAPK8IP3 (mitogen-activated protein kinase 8 interacting protein 3)
- TMEM151B (transmembrane protein 151B)
- PCDHGA3 (protocadherin gamma subfamily A, 3)
- FBLN5 (fibulin 5)
- ALPK1 (alpha kinase 1)
- FAM184A (family with sequence similarity 184 member A)
- CRYAB (crystallin alpha B)
- EDA (ectodysplasin A)
- CEP41 (centrosomal protein 41)
- NCKIPSD (NCK interacting protein with SH3 domain)
- MMP19 (matrix metallopeptidase 19)
- CA6 (carbonic anhydrase 6)
- BMAL1 (basic helix-loop-helix ARNT like 1)
- TGM5 (transglutaminase 5)
- TLN2 (talin 2)
- SLC17A3 (solute carrier family 17 member 3)
- MAFF (MAF bZIP transcription factor F)
- OVOL1 (ovo like transcriptional repressor 1)
- RAB8B (RAB8B, member RAS oncogene family)
- BAZ2A (bromodomain adjacent to zinc finger domain 2A)
- TES (testin LIM domain protein)
- DOK2 (docking protein 2)
- GRM1 (glutamate metabotropic receptor 1)
- SLC16A3 (solute carrier family 16 member 3)
- CADM3 (cell adhesion molecule 3)
- PDCD4 (programmed cell death 4)
- MTERF4 (mitochondrial transcription termination factor 4)
- SBNO2 (strawberry notch homolog 2)
- TGM2 (transglutaminase 2)

Decreased expression (96):
ZNF184 TTLL3 BACE1 RNFT2 GPR21 MAL TCAP STUM MCOLN1 GLS2 TG UNC93B1 MICB NLRX1 PCDHB6 MFSD12 MC5R DSCAM ARPIN TGFBI FKBP10 CCS PRMT7 MEGF6 CDK5RAP2
RGS17 CLSTN2 CORO2A ITGA5 AHR DYSF LENEP LOC440895 KIR2DS1 KLF2 C1orf159 GLMN MRPL41 KCNMB3 RHOH PHOX2A RAB4B HBD ENTPD6 SAG HOXB2 SNX17 FXYD1 TGFBRAP1 PHC1
FOXRED2 PDE6A BCORL1 RDH8 IL12RB1 CAV3 NUDT2 TRAPPC12 LMTK1 C1QTNF1 SOCS7 ZNF446 HSD17B3 KRT75 ITPKB TOLLIP HOXB1 BARX2 TAOK1 TUBAL3 S100A4 FRMD1 MALL TUBA8 GATB
ADAMTS6 ID3 PYGM COPZ2 MAFG ELP6 KRT1 LIN28A CNPY3 ZNF408 NXF2 HINFP CCNK ZXDC ASTE1 KIFAP3 C2CD2 KCNC4 KLF15 OR7E47P COXFA4L2
